GSE155064 LowBCAA-Diet Mm Muscle
Homo sapiens, Enrichr library Diabetes Perturbations GEO 2022

Study: GSE155064
Set type: genes differentially expressed in disease samples or models against controls
Resource: https://appyters.maayanlab.cloud/#/Gene_Expression_T2D_Signatures

Up-regulated or higher (142):
A1CF, AADAC, AADAT, AASS, ABCB11, ABCC2, ABCG5, ACAN, ACOT12, ACSM1, ADAMDEC1, AFM, AGXT, AHSG, ALB, ALDOB, AMBP, ANKRD2, APCS, APOA1, APOA2, APOA4, APOA5, APOB, APOC2,
APOC3, APOH, APOM, AQP8, AQP9, ARG1, ASGR1, ASS1, AZGP1, BAAT, BBOX1, BHMT, C9, CD5L, CFHR2, CFI, CHRNA4, CIDEB, CLDN2, CLEC4F, CPB2, CPS1, CSRP3, CYP17A1, CYP1A2,
CYP26A1, CYP7A1, DIO1, DMGDH, DPYS, EPS8L1, F11, F12, F13B, F2, F5, F7, F9, FABP1, FAM227B, FBP1, FGA, FGB, FGF6, FGG, FMO3, GC, GCK, GCKR, GJB1,
HAAO, HAMP, HAO1, HAO2, HGD, HNF4A, HPD, HPX, HRG, HSD17B2, IGFBP1, ITIH1, ITIH2, ITIH3, ITIH4, KNG1, LECT2, MAT1A, MBL2, MGAM, MNS1, MYH13, MYH2, MYH6, MYH7,
MYL10, MYL2, MYL3, MYOM3, MYOZ2, NAGS, NANP, NEU4, OTC, PAH, PIGR, PKHD1, PKLR, PLA2G4F, PLG, PRG2, PROC, PRTN3, PZP, RGN, S100A9, SEC14L2, SERPINA6, SERPINA7, SERPINC1,
SERPINF2, SLC10A5, SLC17A2, SLC22A1, SLC27A5, SLCO4C1, SPP2, SULT2A1, TAT, TMT1B, TNNI1, TNNT1, TTR, UGT1A1, UGT2A3, UGT3A2, UROC1
